Organism: Homo sapiens
Source: Harmonizome dataset Carcinogenome Chemical Perturbation Carcinogenicity Signatures
Set type: small molecule perturbation
Association: gene-small molecule perturbation associations by differential expression of gene following small molecule perturbation
Measurement: gene expression by L1000 assay

Increased expression (19):
TLR4, MAP7, CARMIL1, HBB, IGF2BP2, ACAA1, SSBP2, HBA1, PACSIN3, HSD17B11, HERC6, CEP57, SLC22A4, EPB41L4B, PAX6, PPIP5K2, TSPAN4, TXNL4B, MOK

Decreased expression (30):
- GDF15 (growth differentiation factor 15)
- ARID4B (AT-rich interaction domain 4B)
- DNM1L (dynamin 1L)
- ACOT9 (acyl-CoA thioesterase 9)
- MRPS2 (mitochondrial ribosomal protein S2)
- CCDC86 (coiled-coil domain containing 86)
- YARS2 (tyrosyl-tRNA synthetase 2)
- ARPP19 (cAMP regulated phosphoprotein 19)
- CLPX (caseinolytic mitochondrial matrix peptidase chaperone subunit X)
- KRT14 (keratin 14)
- ERC2 (ELKS/RAB6-interacting/CAST family member 2)
- PPP1R26 (protein phosphatase 1 regulatory subunit 26)
- RLF (RLF zinc finger)
- LRPAP1 (LDL receptor related protein associated protein 1)
- MRPL35 (mitochondrial ribosomal protein L35)
- APOO (apolipoprotein O)
- PPP6C (protein phosphatase 6 catalytic subunit)
- MSN (moesin)
- UBAC1 (UBA domain containing 1)
- GLRX2 (glutaredoxin 2)
- MED21 (mediator complex subunit 21)
- CNIH4 (cornichon family member 4)
- HCFC2 (host cell factor C2)
- MAP2K4 (mitogen-activated protein kinase kinase 4)
- GPR143 (G protein-coupled receptor 143)
- FKBP1B (FKBP prolyl isomerase 1B)
- RAB9A (RAB9A, member RAS oncogene family)
- CLDND1 (claudin domain containing 1)
- BMPR2 (bone morphogenetic protein receptor type 2)
- PLAT (plasminogen activator, tissue type)

Gene list: CRCGN017_MCF10A.WT.HP_24H:F17
1,2-dibromoethane 32.98 um perturbation at 24 h in MCF10A.WT.HP (Carcinogenome)
